CRCGN008_HEPG2_24H:B16
Homo sapiens, Harmonizome dataset Carcinogenome Chemical Perturbation Carcinogenicity Signatures

metronidazole 5.13 um perturbation at 24 h in HEPG2 (Carcinogenome)

Set type: small molecule perturbation
Association: gene-small molecule perturbation associations by differential expression of gene following small molecule perturbation
Measurement: gene expression by L1000 assay

Increased expression (38):
ADRB2, MAMLD1, AMDHD2, SATB1, ABHD6, HLA-DRA, RRS1, GPER1, TIAM1, RXYLT1, PIH1D1, EGF, PFKL, APBB2, NOSIP, CCNF, SRC, KIF20A, MAPKAPK5, ADAT1, TBP, GSTM3, CEMIP2, MTG1, CYCS,
GARRE1, SOD1, PWP2, YTHDF1, PTPRK, FLNB, RBM14-RBM4, CORO1A, ZNF26, SLC37A4, MARK1, DNMT3A, EPHA3

Decreased expression (32):
OXA1L CDC20 LDHD ALDH1A1 DHRS7 CCNB2 PCNA SLC35F2 GOLT1B ENOPH1 ITFG1 CCNB1 HMGCS1 MAPK13 SUPV3L1 LGMN TWF2 CAB39 PCOLCE TMEM265 DNAJA2 CLDN11 PGM1 THEMIS2 RBM34
CHRFAM7A IRF6 FHL2 HYI GALP WARS2 FOS
